# ZNF573

Organism: Homo sapiens
Source: CM4AI KOLF21J CRISPRi Gene Perturbation Atlas, Harmonizome

Up-regulated genes (218):
ABCC3, ADGRG2, ADRA2A, ALDOB, ALLC, ALOXE3, ANKRD24, APOL3, ARFIP2, ARHGAP30, ARL13A, ARL5C, ARMC5, ASB17, ATP6V1A, B3GNT3, BEST3, BPIFB1, BSX, C20orf204, C2orf80, C8G, C8orf89, C9, C9orf57,
CARD9, CASP9, CCDC197, CCDC82, CCL27, CCR9, CCSER2, CD34, CD6, CDKN2A, CEACAM20, CENPH, CER1, CHD9NB, CHP2, CIITA, CLCNKB, CLDN22, CMC4, CNTFR, COL15A1, CPZ, CRB1, CRTC2, CST3,
DAP3, DBH, DCAF12L2, DEFB134, DIRAS2, DNPEP, DRC1, DRC7, DTD2, EIF2AK3, ERAP2, EXTL1, FAM117A, FAM180A, FBH1, FBXO22, FGF11, FIMP1, FIP1L1, FKTN, FOSB, FREY1, GAD1, GATA3, GATD3,
GBX2, GCM2, GCSAM, GIPC3, GLYATL1B, GMCL2, GPR50, GPR52, GPX5, GRAP, GREM1, GRIN3A, GSTM5, H2BW1, HBM, HELT, HEMK1, HEPACAM, HPR, HTR1B, IFNE, IL1RAP, IL22RA1, IRX5, ISL1,
ITGB3, KCNF1, KCNJ9, KCNK4, KIF5C, KIN, KLF2, KLLN, KREMEN1, LAX1, LIM2, LOC124904542, LRRC10B, LRRC26, LRRC32, LRRC61, LST1, MAGEC3, MAGED4, MEOX1, MEP1A, MORC1, MRAP2, MS4A3, MUC15,
MYO7B, NACA2, NMRK1, NNMT, NPAS4, NPIPA9, NR5A1, OLAH, OR11L1, OR2A42, OR52A5, OR52K1, OR52N4, OR56A3, PALMD, PCDHB7, PCDHB9, PCDHGB7, PDE1B, PEAK3, PFN4, PGR, PHF24, PHYHD1, PIGK,
PIK3AP1, PNLDC1, PNMA5, PPP1R14D, PRAP1, PRDX2, PSMD12, PSMD5, RFX3, RGS11, RHOB, RLN1, RNF215, RP9, RUBCNL, SBK3, SCIN, SCT, SEPTIN12, SERPINB3, SFTA2, SLC23A3, SLC26A9, SLC9A3, SLX1A,
SMIM22, SMIM28, SMIM35, SNTN, SOST, SOSTDC1, SP6, SPAG8, SRGN, SRP54, STAP2, STK36, SULT1A2, TAL2, TAS2R1, TAS2R13, TAS2R50, TEX12, TGM7, TMA7B, TMED5, TMEM114, TMEM151A, TMEM95, TREML4,
TSPAN8, UBE2NL, UCP3, UNKL, UPK1A, USE1, USP49, VIPAS39, VPS41, VSIR, VTCN1, VWA3A, ZAP70, ZNF561, ZNF66, ZNF845, ZPBP, ZSCAN20
